# CPC006 HA1E 6H-BRD-K56343971-10.0

Organism: Homo sapiens
Source: Enrichr library LINCS L1000 Chem Pert
Set type: genes differentially expressed after treatment with a drug or compound
Resource: https://clue.io/

Up-regulated or higher (59):
- ADCY2 (adenylate cyclase 2)
- ADH5 (alcohol dehydrogenase 5 (class III), chi polypeptide)
- AKAP13 (A-kinase anchoring protein 13)
- ANK2 (ankyrin 2)
- ASMTL (acetylserotonin O-methyltransferase like)
- ASRGL1 (asparaginase and isoaspartyl peptidase 1)
- C2CD5 (C2 calcium dependent domain containing 5)
- C5 (complement C5)
- CBLL1 (Cbl proto-oncogene like 1)
- CCL25 (C-C motif chemokine ligand 25)
- CDC14A (cell division cycle 14A)
- CDH3 (cadherin 3)
- CENPN (centromere protein N)
- CEP76 (centrosomal protein 76)
- COL8A2 (collagen type VIII alpha 2 chain)
- COQ8A (coenzyme Q8A)
- CPD (carboxypeptidase D)
- CRBN (cereblon)
- CRYGB (crystallin gamma B)
- CYP2W1 (cytochrome P450 family 2 subfamily W member 1)
- DBH (dopamine beta-hydroxylase)
- DCAF10 (DDB1 and CUL4 associated factor 10)
- DDR2 (discoidin domain receptor tyrosine kinase 2)
- DNAH9 (dynein axonemal heavy chain 9)
- DRD2 (dopamine receptor D2)
- DYNC2LI1 (dynein cytoplasmic 2 light intermediate chain 1)
- EID1 (EP300 interacting inhibitor of differentiation 1)
- EMX1 (empty spiracles homeobox 1)
- ERG28 (ergosterol biosynthesis 28 homolog)
- ERLIN1 (ER lipid raft associated 1)
- FBXO9 (F-box protein 9)
- GABBR2 (gamma-aminobutyric acid type B receptor subunit 2)
- GGCX (gamma-glutamyl carboxylase)
- GREM2 (gremlin 2, DAN family BMP antagonist)
- GRID2 (glutamate ionotropic receptor delta type subunit 2)
- H2AC11 (H2A clustered histone 11)
- HK1 (hexokinase 1)
- HNRNPA3 (heterogeneous nuclear ribonucleoprotein A3)
- HSD17B11 (hydroxysteroid 17-beta dehydrogenase 11)
- HUNK (hormonally up-regulated Neu-associated kinase)
- ITCH (itchy E3 ubiquitin protein ligase)
- ITGA4 (integrin subunit alpha 4)
- JUN (Jun proto-oncogene, AP-1 transcription factor subunit)
- MNAT1 (MNAT1 component of CDK activating kinase)
- NPRL3 (NPR3 like, GATOR1 complex subunit)
- P2RY2 (purinergic receptor P2Y2)
- PHC1 (polyhomeotic homolog 1)
- PLXDC1 (plexin domain containing 1)
- PLXNA1 (plexin A1)
- PPFIBP2 (PPFIB scaffold protein 2)
- PPIA (peptidylprolyl isomerase A)
- PPP1R14B (protein phosphatase 1 regulatory inhibitor subunit 14B)
- RBM15B (RNA binding motif protein 15B)
- SLC27A3 (solute carrier family 27 member 3)
- SLC3A2 (solute carrier family 3 member 2)
- SNCA (synuclein alpha)
- TCF12 (transcription factor 12)
- TRIM13 (tripartite motif containing 13)
- ZRSR2 (zinc finger CCCH-type, RNA binding motif and serine/arginine rich 2)

Down-regulated or lower (46):
- DNPH1 (2'-deoxynucleoside 5'-phosphate N-hydrolase 1)
- DNAJC1 (DnaJ heat shock protein family (Hsp40) member C1)
- JPT2 (Jupiter microtubule associated homolog 2)
- CADM4 (cell adhesion molecule 4)
- KLHL21 (kelch like family member 21)
- AP1M2 (adaptor related protein complex 1 subunit mu 2)
- DKC1 (dyskerin pseudouridine synthase 1)
- MELK (maternal embryonic leucine zipper kinase)
- PHGDH (phosphoglycerate dehydrogenase)
- LDAH (lipid droplet associated hydrolase)
- GOLGA1 (golgin A1)
- TUBB6 (tubulin beta 6 class V)
- HLA-DMA (major histocompatibility complex, class II, DM alpha)
- AQP1 (aquaporin 1 (Colton blood group))
- BCLAF1 (BCL2 associated transcription factor 1)
- AHNAK (AHNAK nucleoprotein)
- HEBP1 (heme binding protein 1)
- HOMER2 (homer scaffold protein 2)
- DRAM1 (DNA damage regulated autophagy modulator 1)
- CYLD (CYLD lysine 63 deubiquitinase)
- ESRRA (estrogen related receptor alpha)
- BSPRY (B-box and SPRY domain containing)
- CLEC4M (C-type lectin domain family 4 member M)
- ANKRA2 (ankyrin repeat family A member 2)
- COL18A1 (collagen type XVIII alpha 1 chain)
- ARID5B (AT-rich interaction domain 5B)
- AKR1B1 (aldo-keto reductase family 1 member B)
- BZW1 (basic leucine zipper and W2 domains 1)
- CENPC (centromere protein C)
- HFE (homeostatic iron regulator)
- ITGB3BP (integrin subunit beta 3 binding protein)
- ADAP2 (ArfGAP with dual PH domains 2)
- GAPDH (glyceraldehyde-3-phosphate dehydrogenase)
- CHMP6 (charged multivesicular body protein 6)
- HLTF (helicase like transcription factor)
- NOLC1 (nucleolar and coiled-body phosphoprotein 1)
- BLVRA (biliverdin reductase A)
- NOSIP (nitric oxide synthase interacting protein)
- EML3 (EMAP like 3)
- ADRA1A (adrenoceptor alpha 1A)
- IL16 (interleukin 16)
- EHMT1 (euchromatic histone lysine methyltransferase 1)
- CARMIL1 (capping protein regulator and myosin 1 linker 1)
- CREBL2 (cAMP responsive element binding protein like 2)
- CNIH1 (cornichon family member 1)
- ZNF586 (zinc finger protein 586)
